PNU-0293363-6573
Homo sapiens, Harmonizome dataset CMAP Signatures of Differentially Expressed Genes for Small Molecules

Set type: small molecule perturbation
Association: gene-small molecule associations by differential expression of gene following small molecule perturbation
Measurement: gene expression by microarray

Increased expression (100):
- CLDND1 (claudin domain containing 1)
- TNFRSF12A (TNF receptor superfamily member 12A)
- HMG20B (high mobility group 20B)
- FLII (FLII actin remodeling protein)
- C6orf62 (chromosome 6 open reading frame 62)
- YWHAZ (tyrosine 3-monooxygenase/tryptophan 5-monooxygenase activation protein zeta)
- PRP4K (pre-mRNA processing factor kinase PRP4K)
- MED6 (mediator complex subunit 6)
- ZNF665 (zinc finger protein 665)
- POGK (pogo transposable element derived with KRAB domain)
- MUC1 (mucin 1, cell surface associated)
- GNL3L (G protein nucleolar 3 like)
- PRUNE1 (prune exopolyphosphatase 1)
- STIP1 (stress induced phosphoprotein 1)
- PPIF (peptidylprolyl isomerase F)
- HNRNPC (heterogeneous nuclear ribonucleoprotein C)
- TSPAN3 (tetraspanin 3)
- ENO1 (enolase 1)
- CA12 (carbonic anhydrase 12)
- TMEM183A (transmembrane protein 183A)
- GLE1 (GLE1 RNA export mediator)
- SEC23A (SEC23 homolog A, COPII component)
- VAMP3 (vesicle associated membrane protein 3)
- SGPP1 (sphingosine-1-phosphate phosphatase 1)
- PGD (phosphogluconate dehydrogenase)
- FAM30A (family with sequence similarity 30 member A)
- POLR2E (RNA polymerase II, I and III subunit E)
- SQLE (squalene epoxidase)
- EIF5A (eukaryotic translation initiation factor 5A)
- CASK (calcium/calmodulin dependent serine protein kinase)
- LPAR2 (lysophosphatidic acid receptor 2)
- GART (phosphoribosylglycinamide formyltransferase, phosphoribosylglycinamide synthetase, phosphoribosylaminoimidazole synthetase)
- FUS (FUS DNA/RNA binding protein)
- HSP90AB1 (heat shock protein 90 alpha family class B member 1)
- HPCAL1 (hippocalcin like 1)
- RHOBTB3 (Rho related BTB domain containing 3)
- CDYL (chromodomain Y like)
- ALDH18A1 (aldehyde dehydrogenase 18 family member A1)
- CDC6 (cell division cycle 6)
- WASHC4 (WASH complex subunit 4)
- ERG28 (ergosterol biosynthesis 28 homolog)
- TOGARAM1 (TOG array regulator of axonemal microtubules 1)
- GDI2 (GDP dissociation inhibitor 2)
- RELA (RELA proto-oncogene, NF-kB subunit)
- SNX3 (sorting nexin 3)
- SEL1L3 (SEL1L family member 3)
- TANK (TRAF family member associated NFKB activator)
- MTMR2 (myotubularin related protein 2)
- MCM4 (minichromosome maintenance complex component 4)
- ARF1 (ARF GTPase 1)
- LAMP1 (lysosome associated membrane protein 1)
- PHLDB1 (pleckstrin homology like domain family B member 1)
- PGRMC1 (progesterone receptor membrane component 1)
- CDKN2C (cyclin dependent kinase inhibitor 2C)
- TIMM44 (translocase of inner mitochondrial membrane 44)
- RANBP9 (RAN binding protein 9)
- NSD2 (nuclear receptor binding SET domain protein 2)
- NFYC (nuclear transcription factor Y subunit gamma)
- MXD4 (MAX dimerization protein 4)
- TMEM230 (transmembrane protein 230)
- YIPF5 (Yip1 domain family member 5)
- BRIP1 (BRCA1 interacting DNA helicase 1)
- ATP6V1A (ATPase H+ transporting V1 subunit A)
- NUCB1 (nucleobindin 1)
- ACTB (actin beta)
- GAPDH (glyceraldehyde-3-phosphate dehydrogenase)
- HERC4 (HECT and RLD domain containing E3 ubiquitin protein ligase 4)
- RFC3 (replication factor C subunit 3)
- RAB5C (RAB5C, member RAS oncogene family)
- CAPN7 (calpain 7)
- MPDU1 (mannose-P-dolichol utilization defect 1)
- EDEM3 (ER degradation enhancing alpha-mannosidase like protein 3)
- PDAP1 (PDGFA associated protein 1)
- ZNF654 (zinc finger protein 654)
- TAGLN2 (transgelin 2)
- APP (amyloid beta precursor protein)
- KDELR3 (KDEL endoplasmic reticulum protein retention receptor 3)
- DVL3 (dishevelled segment polarity protein 3)
- CDK16 (cyclin dependent kinase 16)
- CLDN3 (claudin 3)
- MSH6 (mutS homolog 6)
- PTBP1 (polypyrimidine tract binding protein 1)
- SPTLC1 (serine palmitoyltransferase long chain base subunit 1)
- RRM1 (ribonucleotide reductase catalytic subunit M1)
- TMED2 (transmembrane p24 trafficking protein 2)
- ZFYVE21 (zinc finger FYVE-type containing 21)
- APLP2 (amyloid beta precursor like protein 2)
- PICALM (phosphatidylinositol binding clathrin assembly protein)
- CHRNA5 (cholinergic receptor nicotinic alpha 5 subunit)
- SDHC (succinate dehydrogenase complex subunit C)
- WDR1 (WD repeat domain 1)
- FKBP1A (FKBP prolyl isomerase 1A)
- MARK2 (microtubule affinity regulating kinase 2)
- TRRAP (transformation/transcription domain associated protein)
- ITPR3 (inositol 1,4,5-trisphosphate receptor type 3)
- PRKDC (protein kinase, DNA-activated, catalytic subunit)
- CRK (CRK proto-oncogene, adaptor protein)
- NNT (nicotinamide nucleotide transhydrogenase)
- SIGMAR1 (sigma receptor chaperone 1)
- SRPK2 (SRSF protein kinase 2)

Decreased expression (99):
- LDB1 (LIM domain binding 1)
- SUV39H1 (SUV39H1 histone lysine methyltransferase)
- LMNB1 (lamin B1)
- IRX4 (iroquois homeobox 4)
- HMOX1 (heme oxygenase 1)
- ZNF324 (zinc finger protein 324)
- TBX19 (T-box transcription factor 19)
- SSBP3 (single stranded DNA binding protein 3)
- ZBTB48 (zinc finger and BTB domain containing 48)
- GALE (UDP-galactose-4-epimerase)
- ZNF211 (zinc finger protein 211)
- NUDT18 (nudix hydrolase 18)
- EPB41L5 (erythrocyte membrane protein band 4.1 like 5)
- ARPIN (actin related protein 2/3 complex inhibitor)
- FAAH (fatty acid amide hydrolase)
- HIRA (histone cell cycle regulator)
- UBTD1 (ubiquitin domain containing 1)
- PRR11 (proline rich 11)
- SLC39A7 (solute carrier family 39 member 7)
- LHX6 (LIM homeobox 6)
- SLC2A8 (solute carrier family 2 member 8)
- LINC00115 (long independently transcribed non-coding RNA 115)
- DFFB (DNA fragmentation factor subunit beta)
- LRP3 (LDL receptor related protein 3)
- PYCR3 (pyrroline-5-carboxylate reductase 3)
- PADI1 (peptidyl arginine deiminase 1)
- KBTBD11 (kelch repeat and BTB domain containing 11)
- APH1A (aph-1A gamma-secretase subunit)
- USP20 (ubiquitin specific peptidase 20)
- ARL4A (ARF like GTPase 4A)
- CDC20 (cell division cycle 20)
- CHMP7 (charged multivesicular body protein 7)
- SUZ12P1 (SUZ12 pseudogene 1)
- BCORL1 (BCL6 corepressor like 1)
- DET1 (DET1 partner of COP1 E3 ubiquitin ligase)
- TNFRSF11A (TNF receptor superfamily member 11a)
- PLTP (phospholipid transfer protein)
- LIME1 (Lck interacting transmembrane adaptor 1)
- H4C3 (H4 clustered histone 3)
- KIFC1 (kinesin family member C1)
- ZNF16 (zinc finger protein 16)
- ARHGAP45 (Rho GTPase activating protein 45)
- CCDC69 (coiled-coil domain containing 69)
- LAGE3 (L antigen family member 3)
- APOLD1 (apolipoprotein L domain containing 1)
- THNSL2 (threonine synthase like 2)
- RFPL3 (ret finger protein like 3)
- MYO1F (myosin IF)
- OGFRL1 (opioid growth factor receptor like 1)
- NDRG4 (NDRG family member 4)
- DEPDC1 (DEP domain containing 1)
- CHMP6 (charged multivesicular body protein 6)
- FGL1 (fibrinogen like 1)
- FPGS (folylpolyglutamate synthase)
- DNAJB2 (DnaJ heat shock protein family (Hsp40) member B2)
- MAFB (MAF bZIP transcription factor B)
- LRFN3 (leucine rich repeat and fibronectin type III domain containing 3)
- FOXC1 (forkhead box C1)
- PLAC8 (placenta associated 8)
- BMS1 (BMS1 ribosome biogenesis factor)
- PRKRIP1 (PRKR interacting protein 1)
- PAGR1 (PAXIP1 associated glutamate rich protein 1)
- LY6D (lymphocyte antigen 6 family member D)
- B4GALNT1 (beta-1,4-N-acetyl-galactosaminyltransferase 1)
- METTL1 (methyltransferase 1, tRNA methylguanosine)
- RNF126P1 (ring finger protein 126 pseudogene 1)
- BAX (BCL2 associated X, apoptosis regulator)
- A2M (alpha-2-macroglobulin)
- PACS1 (phosphofurin acidic cluster sorting protein 1)
- GRTP1 (growth hormone regulated TBC protein 1)
- S100A2 (S100 calcium binding protein A2)
- FLJ22184
- TUT1 (terminal uridylyl transferase 1, U6 snRNA-specific)
- ERMAP (erythroblast membrane associated protein (Scianna blood group))
- LOC100287590
- ZNF574 (zinc finger protein 574)
- CIAO3 (cytosolic iron-sulfur assembly component 3)
- SNHG3 (small nucleolar RNA host gene 3)
- TMEM158 (transmembrane protein 158)
- PALS2 (protein associated with LIN7 2, MAGUK p55 family member)
- FZD2 (frizzled class receptor 2)
- SLC25A23 (solute carrier family 25 member 23)
- FBXO46 (F-box protein 46)
- CFAP44 (cilia and flagella associated protein 44)
- TMEM121 (transmembrane protein 121)
- CBR3 (carbonyl reductase 3)
- VSIG10 (V-set and immunoglobulin domain containing 10)
- CORO7 (coronin 7)
- VIPR1 (vasoactive intestinal peptide receptor 1)
- PC (pyruvate carboxylase)
- CASP3 (caspase 3)
- RBM4B (RNA binding motif protein 4B)
- TUBG2 (tubulin gamma 2)
- ELAPOR1 (endosome-lysosome associated apoptosis and autophagy regulator 1)
- KCTD7 (potassium channel tetramerization domain containing 7)
- KIF20B (kinesin family member 20B)
- EMID1 (EMI domain containing 1)
- HIRIP3 (HIRA interacting protein 3)
- H1-3 (H1.3 linker histone, cluster member)
